Expression In Cerebellum Of 6 Mon Ataxin-2 KO Spinocerebellar Ataxia 2 Mice GSE55177
Mus musculus, Enrichr library HDSigDB Mouse 2021

Study: GSE55177
Set type: gene signatures collected for Huntington's disease research
Resource: https://www.hdinhd.org/

Genes (375):
Saal1, Myzap, Tex14, Zbtb16, Mttp, Gsto1, Myh7b, Bloc1s6, St8sia3, Npy, Xpo7, Ager, Decr1, Pus7, Nup62, Ablim3, Cep250, Dcx, Manba, Matn4, Exd1, Fgd4, Nt5c1b, Snx5, Plpp6,
Adamts18, Tubgcp5, Il20rb, Acvr1c, Pogz, Sult2b1, Bcl2l11, Mcm8, Synm, Usp8, Cnbd2, Tnik, Rab31, Aldh7a1, Haus2, Rassf2, Speg, Kcnk3, Mid2, Gas5, Lrba, Pkig, Epb41l1, Svep1, Tmem143,
Rnf39, Pi4k2a, Kcnj11, Hmcn1, Map1a, Snurf, Cnnm1, Hyou1, Kcnb1, Kirrel3, Abhd1, Pan3, Pik3r1, Clptm1, Pdia3, Extl3, Galc, Map2k7, Exosc1, Serinc3, Pcdh1, Sdf2l1, Spata6l, Kbtbd11, Kazald1,
Golga7b, Ebf2, Snrpn, Runx1t1, Fut10, Sdc4, Riok3, Rrm2, Cald1, Pttg1, Spp1, Shoc2, Dnajc3, Ap2a1, Cox6b2, Mss51, Dmpk, Rgs7bp, Sema6d, Dixdc1, Camk4, Pdgfd, Rnls, Med13l, Fkrp,
Eif5a2, Umad1, Nxn, Dtx1, Golm2, Uhmk1, Ghitm, Kcnab2, Opalin, Jmjd7, Kif5a, Nup210, Cemip2, Hspa1b, Atxn2, Agfg2, Prkcd, Scaf1, Dennd6b, Zfand5, Norad, Sdk1, Pnma2, Prmt3, Esco1,
Pigt, Sik3, Lsm8, Necab1, Spire1, Ppip5k1, Adi1, Cox7b2, Nol4, Sema7a, Rps25, Bcl2, Krt24, Jag1, Rnf41, Pacsin2, Ctdspl2, Cacna2d1, Kdelr2, Tenm2, Stap2, Afg2b, Tmem87a, Mtm1, Acadl,
Cryab, Tmem245, Ccdc63, Lemd1, Myef2l, Dbndd2, Magi1, Prune2, Col25a1, Eif2s2, Sox11, Pdia6, Arhgap26, Sik2, Pfn1, Dach2, Rps9, Mmp24, Creg1, Nefl, Necab3, Actl6b, Fabp7, Nol4l, Scn2b,
Chl1, Rpl13a, Etv5, Zscan29, Tmem63c, Thyn1, Zic4, Tsc22d1, Cep85, Shmt1, Pdk4, Fam107b, Sytl2, Minar2, Lsm11, Suclg2, Pi4ka, S100a10, Pts, Dctn4, Sergef, Tef, Smim3, Fgfr3, Stx3,
Mapkbp1, Kcnc1, Gpt2, Epb41l4b, Pla2g4b, Vwa7, Mospd3, Ift46, Kif5b, Syt17, Anks3, Arhgef33, Tomm7, Manf, Top2a, Cdon, Dstn, Abhd17b, Itch, Pla2g4e, Dmp1, Pcdh17, Rb1, Shisa6, Tmem47,
Chic1, Epb41l4a, Mon2, Nosip, Lgr5, Ccnjl, Cntn4, Rsph10b, Rdh16, Fancf, Lpcat1, Zcchc3, Prkag2, Prl, Syndig1l, Myt1l, Rbm28, Rad23b, Ivd, Slc20a1, Fam107a, Gsg1l, Ptar1, Rbm39, Fscn1,
Tmem25, Trip11, Tecpr1, Yy2, Fkbp5, Rnf122, Ap4m1, Pglyrp1, Tmem243, S100a6, Calm3, Thg1l, As3mt, Lhfpl3, Nab1, Mbtps2, Nefh, Tagln, Fam227b, Col27a1, Tmco6, Zc3h4, Mtcl2, Irf3, Slit3,
Cidea, Cfap300, Ncor2, Gstcd, Ssbp2, Lamc2, Ccny, Isoc1, Lgi3, Greb1, Tom1l2, Hsd17b11, Cdc50b, Gzmm, Actr1a, Snx22, Nav2, Sel1l, Stk35, Tti2, Sorbs1, Nol7, Zmynd8, Hjurp, Noc3l,
Nadsyn1, Kcnip2, Mios, Ubash3b, Zfta, Xdh, Cisd2, Clvs1, Cep164, Trappc6a, Homer2, Prkd2, Tmem267, Ctxn3, Gatm, Src, Ublcp1, Cttnbp2, Csmd3, Pcdhb18, Gcnt1, Pcolce, Tle1, Esd, Klhl32,
Bmp1, Smpd4, Brd8, E2f6, Daglb, Pxdn, Arf5, Bace1, Mpzl2, Clmn, Ccdc88c, Igsf9b, Frmd6, Eya2, Tgm2, Nefm, Sfxn2, B2m, Phf20, Fxyd6, Rpap1, Med29, Sc5d, Scn4b, Hsp90b1,
Ablim1, Ldb3, Rhov, Klk6, Ryr3, Prkg1, Cys1, Nedd4l, Igfbp6, Cables1, Zbtb44, Cemip, Nek2, Igf1r, St14, Dnmt3a, Stxbp2, Bcat2, Nxpe4, Thbd, Ankrd29, Paip1, Plekhg4, Syt4, Per2
